# FCGR3A

Organism: Homo sapiens
Source: Harmonizome dataset LINCS L1000 CMAP CRISPR Knockout Consensus Signatures
Set type: gene perturbation
Association: gene-gene associations by differential expression of gene A following perturbation of gene B
Measurement: gene expression by L1000 assay

Fc fragment of IgG, low affinity IIIa, receptor (CD16a). This gene encodes a receptor for the Fc portion of immunoglobulin G, and it is involved in the removal of antigen-antibody complexes from the circulation, as well as other other antibody-dependent responses. This gene (FCGR3A) is highly similar to another nearby gene (FCGR3B) located on chromosome 1. The receptor encoded by this gene is expressed on natural killer (NK) cells as an integral membrane glycoprotein anchored through a transmembrane peptide, whereas FCGR3B is expressed on polymorphonuclear neutrophils (PMN) where the receptor is anchored through a phosphatidylinositol (PI) linkage. Mutations in this gene have been linked to susceptibility to recurrent viral infections, susceptibility to systemic lupus erythematosus, and alloimmune neonatal neutropenia. Alternatively spliced transcript variants encoding different isoforms have been found for this gene. [provided by RefSeq, Jul 2008] (NCBI Entrez Gene Database, 2214)

Increased expression (249):
TSPAN8, LGALS4, S100P, SRPX, PCNA, AGR2, TUBB2A, CAMK2N1, SLC12A2, PEG3, CXCL3, TFF1, ENPP2, TOX3, MYRF, DNAJC15, TUBB2B, HSPA2, ENOPH1, KLF6, CDH17, CANT1, AOC1, BEX1, GPX2,
PLP1, GPM6B, NRCAM, HEPH, TM4SF4, TMC5, MEN1, S100B, SPINK1, RAMP1, GCH1, PRSS3, EPS8L3, INSM1, JAM3, AKAP12, HOXB6, BLNK, PWP1, CXCL8, CIB2, MAB21L2, GMDS, CEACAM1, BAMBI,
PLS1, FA2H, PMP2, SOX9, UCHL1, ABCA8, MVP, DCT, MUC13, IRF1, RNH1, ERAP2, COL9A3, ABCG2, BCL2A1, CDC42, SRC, SCRG1, SPARCL1, ECI2, HMGCS2, AREG, CYP3A5, KIFAP3, MUC2,
MLPH, TFF2, SNCA, COG2, F3, TEX10, KDELR3, ETFB, PALLD, DKK1, ENPP4, NPIPB3, DCHS1, WLS, LEF1, C21orf91, RAB8B, ATOX1, MRPS16, TP53I3, ICAM2, HOXB7, IER5, AZIN1, SMTN,
ZNF91, RIOX2, CXCL5, TDP2, CX3CR1, HEY1, TMEM176A, TCN1, CLCA1, RUBCNL, EPCAM, DSTN, VDAC2, FCGBP, CNTN1, CRIP1, ALDOB, IQGAP2, HSD11B2, MTUS1, MATN2, NUDT11, KRT20, MAGEA3, MTMR11,
RGS1, FTH1, BPHL, BIRC3, NEBL, STK10, PRPH, CCNB1IP1, LCK, SNAI2, TMEM176B, FOXD1, KLHL24, ATF3, DDX39A, TOM1L1, LRRN3, ITPK1, LAMA4, PTGDS, ISG20, MGST3, ABCG1, TMEM230, BCAS1,
CDO1, SCD5, CHGB, DAAM1, GPR137B, ZKSCAN1, AP2B1, DDIT3, STX7, AP5M1, SLC26A2, SULT1C2, RGS2, VIL1, C14orf132, ANXA6, IVNS1ABP, CEACAM5, CHGA, F2RL1, HILPDA, FERMT1, CXCL2, GULP1, XIC,
COLEC12, MEP1A, GATM, PLA2G2A, EDN1, TNFSF4, ANXA2P2, NAMPT, P2RX4, ITGB4, TMEM14A, TSPAN1, TCEAL2, FGFR4, LPXN, RRAGD, TSPAN15, SELE, ANXA3, ARHGAP15, CAPN9, KLF4, NAP1L3, PHLDA2, NXT1,
GALNT12, AK4, BAALC, BTG1, ARPP19, CORO1A, CCL20, PLOD2, CD14, PDZD2, JAM2, GCNT3, CD83, WSB1, DNAJB9, ADH1B, CD58, KRT19, IRF8, TBX2, AEBP1, TYR, SMC1A, DDX11, FXYD6,
ZSCAN18, REEP1, GADD45B, NID2, PJA1, ZNF277, PAGE4, IDH3B, GSTO1, LAMB1, FAM117A, CLIP2, AHI1, CDC45, REG1A, BTG3, RXYLT1, CEACAM6, PSEN1, MUC5AC, MKKS, NELFE, TKTL1, PLLP

Decreased expression (250):
CXCL14, AQP3, NIBAN1, KRT15, IFITM1, S100A8, CRABP2, NTRK2, TACSTD2, TXNDC9, LAPTM4B, LY6E, FOLR1, LSM5, PXDN, KRT5, VTCN1, SIRT3, RTN2, NELL2, DPYD, SLC34A2, MT1E, KRT13, RAPGEF2,
KRT14, OLFM1, XPO7, MMP7, LY96, APLP2, GNG11, YTHDF1, SLC30A1, KRT17, OBSL1, SPRR1B, NUSAP1, CYP2B6, SGK1, ENTPD4, CIT, TFAP2C, CSGALNACT1, TPBG, JCHAIN, IFIT1, ESR1, ANPEP, KRT23,
MB, NFIB, KRT6A, BST2, BAG3, NMU, TFPI, SPRR3, PSTPIP2, PDZK1IP1, IFITM2, EFEMP1, TRPS1, ID1, ENO3, TNNT1, TMT1A, NETO2, CD302, HMGB3, CBS, MDFIC, HAT1, CYP2A6, SFTPB,
NKX2-1, IFITM3, RFC5, PCMTD2, PRKCI, AGRN, MET, ALCAM, GNAS, HMGN3, MCFD2, DHCR24, TTN, CYP4B1, RBM38, KCNJ15, HLA-C, AMMECR1, TAL1, RNPS1, WWC3, NFE2L2, UCP2, AQP1, PPL,
RTF1, KDM5D, LMO3, WNT5A, GABRE, CFB, KCNS3, NOTCH2, RERE, STEAP3, KRT6B, IMPA2, NRGN, RYR1, ACTA1, ZNF512B, HGSNAT, RPIA, CYRIA, ISG15, LRP2, ALOX5, FAM234B, IKBKE, PDE2A,
P3H2, AKAP8, SUB1, CCNC, NPY1R, YBX3, BCAT2, KPNA6, COBLL1, MYL2, SIK1, ADCY9, CCL2, ADARB1, CD74, GNG10, SLCO3A1, SPRR1A, PAPOLG, TGFB1, ANGEL2, EPHX1, KIF20A, TNNI2, TGOLN2,
BSG, STC2, EIF1AY, ABCC4, MYL1, SLCO4C1, TGFBI, DEPDC1, TP63, TMEM41B, ASPM, BDNF, R3HDM1, STAU2, THNSL2, SFTPA2, PKP1, PON2, NFIC, HLA-B, FUT1, EOGT, PTPN13, PTN, CCNB2,
WFDC2, CDH13, LAMP3, CHST1, ZMIZ1, SUSD4, MYBPC2, RNASE1, CRABP1, CRIM1, CKM, KCNJ16, IRAK3, ANOS1, NNMT, GUSB, PRDX2, DEFB1, LPAR6, SLC35E2B, RCAN1, HSPB3, ZNF217, SRPRA, LUM,
TAPBP, SNTB2, DENND1B, MYH2, ZBTB16, STK32B, YWHAE, GGCT, CELSR1, MYOZ1, ALG6, CSF3R, MKNK2, FECH, TSPYL1, CLEC2B, LDOC1, ACAD8, CAMKK2, NPTX1, PPP2R3A, PSMD5, SLC7A5, TNNC1, RXRA,
GPNMB, ORC1, PSME4, TNNC2, SLC75A1, SC5D, IFI44L, CLCA2, KIF11, TIMP1, SELENBP1, ZNF750, IGFBP6, FABP4, TMED5, TFPI2, ATP2A2, DDX60, TMEM45A, VEGFA, TRHDE, CA3, ABL1, FRY, PDE4A

Link: https://ncbi.nlm.nih.gov/gene/2214
